Set: Poi ngs pathogenic novel known, PMC7033037 (Table1)
Species: Homo sapiens
Database: Enrichr library Table Mining of CRISPR Studies
Study: PMC7033037
Set type: hits from tables of published CRISPR screens

Genes (10):
- BMP15 (bone morphogenetic protein 15)
- FIGLA (folliculogenesis specific bHLH transcription factor)
- FSHR (follicle stimulating hormone receptor)
- GDF9 (growth differentiation factor 9)
- HFM1 (helicase for meiosis 1)
- MCM8 (minichromosome maintenance 8 homologous recombination repair factor)
- MCM9 (minichromosome maintenance 9 homologous recombination repair factor)
- NUP107 (nucleoporin 107)
- PSMC3IP (PSMC3 interacting protein)
- STAG3 (STAG3 cohesin complex component)
